# LJP005 HT29 24H-mitoxantrone-0.37

Organism: Homo sapiens
Source: Enrichr library LINCS L1000 Chem Pert
Set type: genes differentially expressed after treatment with a drug or compound
Resource: https://clue.io/

Up-regulated or higher (82):
ADGRG2, ADM, ALDH5A1, ALDOC, APOBEC3G, AQP3, BAD, BCL2L1, BCL6, C1R, CCL5, CCN1, CCND1, CCND3, CCNE2, CDKN1A, CENPU, CXCL14, CYFIP2, DDB2, DTL, DUSP6, EMP1, ENO2, ETV5,
FADS2, GDF15, GNB5, GREM1, HERC5, HERC6, HLA-B, HLA-C, HLA-G, HOPX, HOXC10, IFI27, IFI44L, IFI6, IFT25, IGLL1, IRF7, ITM2C, KLK10, KLK11, MAFF, MLLT11, MT1M, MX1, MXRA7,
MYL6B, PCLAF, PDHX, PI3, PLAU, PLTP, PPL, PSMB8, PSMB9, PTN, PTPRN2, RCAN1, RGS2, RRM1, S100A2, S100A8, S100A9, SAT1, SDC4, SKAP2, SLC4A4, SPINK2, STAT1, TAP1, TMEM100,
TMEM45A, TNFRSF10B, TSPAN4, TUBB2A, UGDH, VAMP1, ZMAT3

Down-regulated or lower (60):
SCD LAPTM4B POLR2I MAL TPD52L1 NETO2 STC2 AURKA HMGCR INPP4B PLK1 MEIS2 ID1 MARCKS H2BC12L MAP7 CRISP3 PTGS2 UCK2 HIRA TMEM131L OLFM4 DLK1 DKK1 RRS1
VTCN1 FAR2 GASK1B PPARG CEACAM6 ITGA6 WDR12 H2BC8 KIF20A PDLIM5 PSRC1 JAM3 PSAT1 ALDH1A1 CENPE CHD7 CXCR4 PYCR1 GPX2 SQLE DKC1 NOP16 NSDHL MBNL2 IGL
MYC C2CD5 LBR HBE1 KIF14 TLR4 TNFAIP2 PLBD1 H2BC12 ALDH1A2
